Set: CPC006 HCC515 24H-bms-754807-10.0
Species: Homo sapiens
Database: Enrichr library LINCS L1000 Chem Pert
Set type: genes differentially expressed after treatment with a drug or compound
Resource: https://clue.io/

Up-regulated or higher (25):
ALPG, AMDHD2, ARHGAP25, ASRGL1, ATP2B1, C2CD5, CDHR1, CEBPD, CEP104, CFH, DCAF10, DNAJA2, EI24, ERLIN1, GAR1, GPER1, GTSE1, ITPR2, MAB21L1, PNP, RAD50, TAF1A, TRIM13, USP6NL, ZSCAN32

Down-regulated or lower (78):
- ADGRA2 (adhesion G protein-coupled receptor A2)
- ADGRE3 (adhesion G protein-coupled receptor E3)
- AGGF1 (angiogenic factor with G-patch and FHA domains 1)
- AKT1 (AKT serine/threonine kinase 1)
- ALAD (aminolevulinate dehydratase)
- ALOX12 (arachidonate 12-lipoxygenase, 12S type)
- ALOX12B (arachidonate 12-lipoxygenase, 12R type)
- ALOX5 (arachidonate 5-lipoxygenase)
- AMBRA1 (autophagy and beclin 1 regulator 1)
- AMD1 (adenosylmethionine decarboxylase 1)
- AMH (anti-Mullerian hormone)
- ANKHD1 (ankyrin repeat and KH domain containing 1)
- ANKLE2 (ankyrin repeat and LEM domain containing 2)
- ANKRD12 (ankyrin repeat domain 12)
- ANO10 (anoctamin 10)
- APOA1 (apolipoprotein A1)
- ARHGAP26 (Rho GTPase activating protein 26)
- ARL1 (ARF like GTPase 1)
- ASNS (asparagine synthetase (glutamine-hydrolyzing))
- ASTN1 (astrotactin 1)
- ATP6V1D (ATPase H+ transporting V1 subunit D)
- ATP8B4 (ATPase phospholipid transporting 8B4 (putative))
- AURKA (aurora kinase A)
- BCL2 (BCL2 apoptosis regulator)
- BCL6 (BCL6 transcription repressor)
- BID (BH3 interacting domain death agonist)
- BTD (biotinidase)
- BZW1 (basic leucine zipper and W2 domains 1)
- C7 (complement C7)
- CCT5 (chaperonin containing TCP1 subunit 5)
- CDC16 (cell division cycle 16)
- CDC42EP3 (CDC42 effector protein 3)
- CDC6 (cell division cycle 6)
- CDKN2D (cyclin dependent kinase inhibitor 2D)
- CES3 (carboxylesterase 3)
- CHD9 (chromodomain helicase DNA binding protein 9)
- CHRNA4 (cholinergic receptor nicotinic alpha 4 subunit)
- CHST3 (carbohydrate sulfotransferase 3)
- CIAO3 (cytosolic iron-sulfur assembly component 3)
- CILP (cartilage intermediate layer protein)
- CNOT4 (CCR4-NOT transcription complex subunit 4)
- CRK (CRK proto-oncogene, adaptor protein)
- DCAKD (dephospho-CoA kinase domain containing)
- DDOST (dolichyl-diphosphooligosaccharide--protein glycosyltransferase non-catalytic subunit)
- DLEC1 (DLEC1 cilia and flagella associated protein)
- DPAGT1 (dolichyl-phosphate N-acetylglucosaminephosphotransferase 1)
- EED (embryonic ectoderm development)
- EIF4EBP1 (eukaryotic translation initiation factor 4E binding protein 1)
- FGFR3 (fibroblast growth factor receptor 3)
- FOLH1 (folate hydrolase 1)
- FXYD3 (FXYD domain containing ion transport regulator 3)
- GABRG2 (gamma-aminobutyric acid type A receptor subunit gamma2)
- GAS7 (growth arrest specific 7)
- GIP (gastric inhibitory polypeptide)
- GNB3 (G protein subunit beta 3)
- GPX7 (glutathione peroxidase 7)
- GUCY1A2 (guanylate cyclase 1 soluble subunit alpha 2)
- GYG2 (glycogenin 2)
- H2AC4 (H2A clustered histone 4)
- H2AC6 (H2A clustered histone 6)
- IKBKE (inhibitor of nuclear factor kappa B kinase subunit epsilon)
- IL1B (interleukin 1 beta)
- KIF14 (kinesin family member 14)
- LDAH (lipid droplet associated hydrolase)
- LSR (lipolysis stimulated lipoprotein receptor)
- MBTPS1 (membrane bound transcription factor peptidase, site 1)
- NENF (neudesin neurotrophic factor)
- PAFAH1B3 (platelet activating factor acetylhydrolase 1b catalytic subunit 3)
- PEX11A (peroxisomal biogenesis factor 11 alpha)
- PODNL1 (podocan like 1)
- PTPRC (protein tyrosine phosphatase receptor type C)
- RFX5 (regulatory factor X5)
- RPL39L (ribosomal protein L39 like)
- SACK1E (scaffolding CK1 anchoring protein E)
- SATB1 (SATB homeobox 1)
- TRAM2 (translocation associated membrane protein 2)
- WASF3 (WASP family member 3)
- ZC2HC1C (zinc finger C2HC-type containing 1C)
